# BRD-K43389698_BMS-387032_HA1E_24_h_1.11_um

Organism: Homo sapiens
Source: Harmonizome dataset LINCS L1000 CMAP Signatures of Differentially Expressed Genes for Small Molecules
Set type: small molecule perturbation
Association: gene-small molecule associations by differential expression of gene following small molecule perturbation
Measurement: gene expression by L1000 assay

Increased expression (188):
1060P11.3, A2M, ACKR3, ADIRF, AKAP12, AKAP8, ALDH5A1, ANKRD10, ANKRD11, APLP1, APLP2, AQP1, ARPP19, ATF3, B3GALNT1, BCL6, BHLHE40, BIK, BIRC2, C1QA, C1QB, C1R, C1S, C3, CA11,
CA2, CASP10, CCL2, CCL20, CCL8, CD14, CD163, CD44, CD47, CD93, CDH6, CDK5R1, CDK6, CFI, CHAC1, CHERP, CHI3L1, CHPF, CLEC11A, COL3A1, COLEC12, COQ10B, CPB1, CPE, CTSK,
CXADR, CXCL10, CXCL14, CXCL8, DCLK1, DEFA4, DNAJB6, DUSP6, EEF1A2, EFNA1, EGR1, ELANE, EMP1, EMX2, FABP4, FAM107A, FCER1G, FEZ1, FJX1, FOSL1, FOXJ3, GAD1, GNG11, GPM6A, GPNMB,
GRIA2, GSTT1, H1-2, H2AC6, H2BC12, H2BC12L, H2BC21, H2BC5, H2BC6, H2BC7, H2BC9, HBB, HBEGF, HDAC9, HLA-C, HMOX1, HSP90B1, HSPA1A, HSPA6, IFI27, IFITM1, INAVA, IRF8, ITFG1, JAG1,
KCNJ2, KHDC4, LAMP2, LAPTM5, LRPAP1, LYZ, MAFF, MAGI2, MCL1, METRN, MGLL, MLF1, MME, MS4A3, MSLN, MT1E, MT1F, MT1G, MT1H, MT1M, MXRA5, NCAN, NPDC1, NR4A2, NRIP1,
OLFM1, PCLO, PCSK1, PDE2A, PER2, PHLDA1, PHLDA2, PLA2G15, PLAC8, PLEKHB2, PLPPR4, PLTP, PRKACB, PRKAR2B, PRNP, PRSS21, PRUNE2, PTGER4, PTGS1, PTN, PTPRN2, PTPRO, RAE1, REG1A, RETREG1,
RGCC, RGS1, RGS16, RIOK3, RNASET2, RNF138, RNMT, RSL1D1, S100A8, SCG2, SCG5, SERPINB2, SERPINF1, SEZ6L2, SLC1A3, SLC6A8, SNX10, SOD2, SPARCL1, SPON1, SPRY4, TCTN1, TENT5A, TFPI2, TICAM1,
TIPARP, TM9SF3, TMEM158, TMEM231, TMEM45A, TRIM14, TSPAN1, TSPAN12, TYROBP, VSIG4, VWA5A, ZNF264, ZNF274

Decreased expression (104):
- GSTA1 (glutathione S-transferase alpha 1)
- IGHD (immunoglobulin heavy constant delta)
- TPM1 (tropomyosin 1)
- SPINK1 (serine peptidase inhibitor Kazal type 1)
- GRB10 (growth factor receptor bound protein 10)
- TIA1 (TIA1 cytotoxic granule associated RNA binding protein)
- DHRS2 (dehydrogenase/reductase 2)
- ABCC5 (ATP binding cassette subfamily C member 5)
- ASF1A (anti-silencing function 1A histone chaperone)
- SOX4 (SRY-box transcription factor 4)
- TUBB3 (tubulin beta 3 class III)
- MTHFD2 (methylenetetrahydrofolate dehydrogenase (NADP+ dependent) 2, methenyltetrahydrofolate cyclohydrolase)
- WDR6 (WD repeat domain 6)
- IGFBP4 (insulin like growth factor binding protein 4)
- JCHAIN (joining chain of multimeric IgA and IgM)
- IGLV2-23 (immunoglobulin lambda variable 2-23)
- DPYSL2 (dihydropyrimidinase like 2)
- CDCA3 (cell division cycle associated 3)
- COL5A1 (collagen type V alpha 1 chain)
- ELF5 (E74 like ETS transcription factor 5)
- MARCKS (myristoylated alanine rich protein kinase C substrate)
- HPGD (15-hydroxyprostaglandin dehydrogenase)
- IARS2 (isoleucyl-tRNA synthetase 2, mitochondrial)
- LXN (latexin)
- TST (thiosulfate sulfurtransferase)
- COL1A1 (collagen type I alpha 1 chain)
- HMGB1 (high mobility group box 1)
- KRT15 (keratin 15)
- SFRP1 (secreted frizzled related protein 1)
- EBP (EBP cholestenol delta-isomerase)
- FARP1 (FERM, ARH/RhoGEF and pleckstrin domain protein 1)
- H1-0 (H1.0 linker histone)
- SVIL (supervillin)
- SLC25A4 (solute carrier family 25 member 4)
- MPST (mercaptopyruvate sulfurtransferase)
- CENPA (centromere protein A)
- TUBB4B (tubulin beta 4B class IVb)
- MYBPC1 (myosin binding protein C1)
- CD59 (CD59 molecule (CD59 blood group))
- MBNL1 (muscleblind like splicing regulator 1)
- CDC25B (cell division cycle 25B)
- GJA1 (gap junction protein alpha 1)
- MET (MET proto-oncogene, receptor tyrosine kinase)
- IGLJ3 (immunoglobulin lambda joining 3)
- GSTP1 (glutathione S-transferase pi 1)
- ACSL3 (acyl-CoA synthetase long chain family member 3)
- HOXA5 (homeobox A5)
- CD24 (CD24 molecule)
- CMAHP (cytidine monophospho-N-acetylneuraminic acid hydroxylase, pseudogene)
- CNN1 (calponin 1)
- IGKV1-5 (immunoglobulin kappa variable 1-5)
- GALE (UDP-galactose-4-epimerase)
- RASA1 (RAS p21 protein activator 1)
- GSTA4 (glutathione S-transferase alpha 4)
- FZD7 (frizzled class receptor 7)
- AUTS2 (activator of transcription and developmental regulator AUTS2)
- BTG1 (BTG anti-proliferation factor 1)
- TRAK2 (trafficking kinesin protein 2)
- ALCAM (activated leukocyte cell adhesion molecule)
- SLC26A2 (solute carrier family 26 member 2)
- DMD (dystrophin)
- POLE2 (DNA polymerase epsilon 2, accessory subunit)
- CKS2 (CDC28 protein kinase regulatory subunit 2)
- STUB1 (STIP1 homology and U-box containing protein 1)
- TSPYL5 (TSPY like 5)
- NAV2 (neuron navigator 2)
- TBL1X (transducin beta like 1 X-linked)
- SNRNP25 (small nuclear ribonucleoprotein U11/U12 subunit 25)
- EGF (epidermal growth factor)
- MKI67 (marker of proliferation Ki-67)
- AMIGO2 (adhesion molecule with Ig like domain 2)
- RDX (radixin)
- IGFBP5 (insulin like growth factor binding protein 5)
- DSP (desmoplakin)
- RPS11 (ribosomal protein S11)
- HMGCR (3-hydroxy-3-methylglutaryl-CoA reductase)
- AKR1B10 (aldo-keto reductase family 1 member B10)
- LTF (lactotransferrin)
- GPX2 (glutathione peroxidase 2)
- AKR1C1 (aldo-keto reductase family 1 member C1)
- SGMS1 (sphingomyelin synthase 1)
- XBP1 (X-box binding protein 1)
- NUSAP1 (nucleolar and spindle associated protein 1)
- WNT5A (Wnt family member 5A)
- NCOA1 (nuclear receptor coactivator 1)
- PSMG1 (proteasome assembly chaperone 1)
- CFLAR (CASP8 and FADD like apoptosis regulator)
- PLEKHJ1 (pleckstrin homology domain containing J1)
- SMC4 (structural maintenance of chromosomes 4)
- AURKB (aurora kinase B)
- NIBAN1 (niban apoptosis regulator 1)
- ZDHHC6 (zDHHC palmitoyltransferase 6)
- IGHM (immunoglobulin heavy constant mu)
- VCAN (versican)
- FDFT1 (farnesyl-diphosphate farnesyltransferase 1)
- STMN1 (stathmin 1)
- HDDC2 (HD domain containing 2)
- AURKA (aurora kinase A)
- IDI1 (isopentenyl-diphosphate delta isomerase 1)
- INSIG1 (insulin induced gene 1)
- CDKN3 (cyclin dependent kinase inhibitor 3)
- ST3GAL5 (ST3 beta-galactoside alpha-2,3-sialyltransferase 5)
- DDIT4 (DNA damage inducible transcript 4)
- PDLIM4 (PDZ and LIM domain 4)
